Set: CPC016 ASC 24H-fenobam-10.0
Species: Homo sapiens
Database: Enrichr library LINCS L1000 Chem Pert
Set type: genes differentially expressed after treatment with a drug or compound
Resource: https://clue.io/

Up-regulated or higher (55):
- ADAM17 (ADAM metallopeptidase domain 17)
- ADAMTS8 (ADAM metallopeptidase with thrombospondin type 1 motif 8)
- AOX1 (aldehyde oxidase 1)
- AP2S1 (adaptor related protein complex 2 subunit sigma 1)
- ARHGAP26 (Rho GTPase activating protein 26)
- ARID4B (AT-rich interaction domain 4B)
- ASB4 (ankyrin repeat and SOCS box containing 4)
- ATXN2L (ataxin 2 like)
- CAST (calpastatin)
- CLN8 (CLN8 transmembrane ER and ERGIC protein)
- COL4A1 (collagen type IV alpha 1 chain)
- CPOX (coproporphyrinogen oxidase)
- CSK (C-terminal Src kinase)
- CTSE (cathepsin E)
- CTTN (cortactin)
- DPYSL4 (dihydropyrimidinase like 4)
- GRM4 (glutamate metabotropic receptor 4)
- HUNK (hormonally up-regulated Neu-associated kinase)
- HUS1 (HUS1 checkpoint clamp component)
- ID3 (inhibitor of DNA binding 3)
- ID4 (inhibitor of DNA binding 4)
- IDH3A (isocitrate dehydrogenase (NAD(+)) 3 catalytic subunit alpha)
- IL16 (interleukin 16)
- KBTBD2 (kelch repeat and BTB domain containing 2)
- KIF17 (kinesin family member 17)
- KIF20A (kinesin family member 20A)
- KLF9 (KLF transcription factor 9)
- KNG1 (kininogen 1)
- MAP2K2 (mitogen-activated protein kinase kinase 2)
- MEIS3P1 (Meis homeobox 3 pseudogene 1)
- MOG (myelin oligodendrocyte glycoprotein)
- MSX1 (msh homeobox 1)
- MT1G (metallothionein 1G)
- MTMR7 (myotubularin related protein 7)
- NBR1 (NBR1 autophagy cargo receptor)
- NCK1 (NCK adaptor protein 1)
- NCR3 (natural cytotoxicity triggering receptor 3)
- NOX4 (NADPH oxidase 4)
- NPRL3 (NPR3 like, GATOR1 complex subunit)
- PBX1 (PBX homeobox 1)
- PCLAF (PCNA clamp associated factor)
- PLIN3 (perilipin 3)
- PMEPA1 (prostate transmembrane protein, androgen induced 1)
- PPFIBP2 (PPFIB scaffold protein 2)
- PPIA (peptidylprolyl isomerase A)
- REEP5 (receptor accessory protein 5)
- SOS2 (SOS Ras/Rho guanine nucleotide exchange factor 2)
- ST8SIA3 (ST8 alpha-N-acetyl-neuraminide alpha-2,8-sialyltransferase 3)
- TAF4 (TATA-box binding protein associated factor 4)
- TAPBPL (TAP binding protein like)
- TDRD3 (tudor domain containing 3)
- TF (transferrin)
- TM4SF1 (transmembrane 4 L six family member 1)
- UBR7 (ubiquitin protein ligase E3 component n-recognin 7)
- WASHC3 (WASH complex subunit 3)

Down-regulated or lower (24):
BRCA2 BAX GPATCH8 RFX5 APOC4 ZNF862 C1orf54 ZSCAN5A BCL10 BCKDK EIF4EBP1 CIB2 TIMELESS BTC NOP14-AS1 HSD17B11 CDKN2D ASGR2 SLC1A4 SFN SDHB ARRB2 APOD DNAJC4
